Crebbp Increases Hdac Thyroid GSE117551 1
Mus musculus, Enrichr library RNAseq Automatic GEO Signatures Mouse

Study: GSE117551
Set type: genes differentially expressed between conditions of a GEO RNA-seq study

Up-regulated or higher (250):
2310030G06Rik A4galt Abhd11 Abhd14b Acvrl1 Adgb Afap1l2 Akr1c12 Akr1c14 Aldh2 Ankrd54 Arhgap29 Arhgap45 Arhgap6 Arsi Arsk Atg9b Bbs2 Best1 Bkgd Blnk Bnip5 C1rb Ca2 Cabp7
Cacna2d4 Capn6 Catsperd Ccdc141 Ccdc24 Cd164l2 Cd40 Cd55 Cd63 Cd82 Cd96 Cdh1 Cdk6 Cdk8 Ceacam10 Ceacam19 Cfap119 Cfap144 Cftr Cldn3 Cldn4 Comt Crygn Csf2ra Ctsb
Ctso Cybrd1 Cyp2j6 Dbp Dennd2b Dgka Dguok Dhrs3 Dio1 Dmpk Dnai1 Dym Efna1 Elfn1 Entpd2 Entpd3 Nbl1 Eps8l2 Erp44 Fam13a Fam221a Fcgrt Fgf2 Fgfr2 Flot1
Fndc5 Foxn1 Fzd6 Gcgr Gjc2 Gls Glt8d1 Gm10243 Gm12420 Gm12901 Gm13394 Gm13456 Gm17546 Gm20257 Gm5436 Gm5869 Gm7293 Gm7862 Gm7972 Gnb3 Gprc5c Gpsm1 Gpx3 Greb1l Grin2c
Gstm1 Gstt3 Hamp2 Hdac11 Hes1 Heyl Hfe Higd1b Hpcal1 Il10rb Il1r1 Iqank1 Irag1 Isg20 Isyna1 Kbtbd3 Kcnh3 Kcnip3 Kcnj11 Kcnj15 Kcnk13 Kcnk5 Klc4 Lamb2 Lpar6
Lrrc36 Lta Macc1 Macir Mafk Map3k15 Mdm4-ps Mecom Metap1d Metrn Mpzl3 Mr1 Mt2 Mtmr11 Mvp Myh11 Myl9 Myo3b Nacc2 Naip2 Nckap5 Nkx2-1 Nos3 Nup35 Nupr1
Osbpl1a Paqr7 Pax8 Pcsk4 Pdk2 Pheta1 Phf1 Phf23 Pianp Pim1 Pisd Plin3 Pou2af3 Procr Prss53 Ptpn22 Raet1d Rasal3 Rassf9 Rbms2 Rbpjl Rbpms Reep6 Rffl Rfx5
Rhob Rhof Rint1 Ripk2 Rnf183 RP23-9C19.1 Rpl35a-ps2 Rpl35a-ps3 Rpl35a-ps4 Rpl35a-ps6 Rps3a1 Rspo4 Rtn4rl1 Rwdd3 Sash1 Scin Sdc4 Sema6b Serping1 Sertad3 Slc16a2 Slc18a1 Slc23a1 Slc27a1 Slc29a1
Slc35c1 Slc46a3 Slc4a5 Slc5a9 Slco2b1 Smad6 Smco4 Snhg11 Snx31 Spint1 Spon1 Ssbp4 Stxbp3 Sult2b1 Syne4 Tap2 Tcim Tcn2 Tfeb Tgfbr3 Tgfbr3l Th Thy1 Tjp3 Tle6
Tmem184a Tmem230 Tmprss2 Tnfsf13 Tns2 Traf7 Trib1 Trip10 Trnp1 Trp53 Trpm6 Tshz2 Ttyh1 Txnip Ube2l6 Ugt1a6b Upp1 Vipr1 Whr1 Wls Xkr9 Yap1 Zdhhc1 Zfp36l1 Zfp462

Down-regulated or lower (250):
Cwc22rt4, Nin, Naf1, Pkig, Gm4353, Ankrd29, Apbb1, Fgf13, B3gat1, Rbm24, AI593442, Sv2c, Grhl1, Syngr3, Pcdh17, Fam3c, Dpf1, Cwc22rt5, Lgr6, IL1F9, Gpr158, Cxadr, Arhgap35, Usp37, Syne2,
Dync1i1, Gm5898, Basp1, Limch1, Gcnt2, Olfm1, Celf5, Mgat5b, Smarcc1, Muc2, Gm3512, Slc35e3, Ly6h, Cacng2, Tmem179, Dipk1b, Trim35, Grip1, Zbtb41, Ttpal, Mllt3, Cbx3-ps6, Nav3, Ahcy, Tro,
Tmem132a, Smoc1, Lpcat1, Ngb, Cwc22rt1, Klf5, Tunar, Chrm3, Gulo, Ado, Nlgn3, Asphd2, Fam234b, Gabra4, Samd14, Sf3a1, Evc, Ccne2, Gm7984, Hs3st2, Ntn1, Gpr180, Fbxo45, Clip3, Gm10359,
Chst10, Trmt6, Stmn2, Nelfcd, Snn, Nsg1, Ppfia2, Plce1, Vipr2, Rps3a2, Cartpt, Pde4b, Trim66, Gm28042, Sox7, Ablim3, Gm12671, Ube2ql1, Syt11, Sh3rf3, Tbc1d4, Wnk3, Cd1d2, Cwc22rt2, Palm,
Ccl28, 4930562C15Rik, Ticrr, Dock3, Ttbk1, Cbln4, Gpt2, Bcl2l11, Slc35f1, Elavl3, Elovl2, Minpp1, Rnf180, Trib2, Rps6kl1, Necab2, Clec2l, Lrrc8b, Rab11fip4, Irs1, Add2, Msh3, Efnb2, Ina, Ipp,
Ada, Ppm1e, Golm1, Cep89, Ahi1, Pitx1, Azin1, Cwc22rt3, Pdk1, Ugcg, Gria3, Col9a2, Astn1, Uchl1, Csrnp2, Qrfprl, Cplx1, Cwc22, Obsl1, Dusp4, Sertad4b, Ddc, Fam171b, Foxi1, Hpgds,
Ryr2, Sdc1, Cwc22rt7, Prph, Scn9a, Sprn, Cnr1, Dtna, Gpc1, Spx, Adamts20, Pnma2, Pgap1, Mboat1, Timm29, Erdr1x, Sez6, Greb1, Rbm15b, Mcm6, 6030458C11Rik, Areg, Lonrf2, Slitrk6, Foxred2,
Kcnd2, Sack1b, Pik3cb, Cgas, Tmem164, Bag2, Pak3, Qpct, Tlcd5, Gpr27, GM21967, Rgs7bp, Dbpht2, Zfp251, Cpne2, Nsg2, Bmpr1b, Cracd, Gm13410, Reep1, Tspyl3, Dlgap3, Gm3508, Bend4, Zfp292,
Tmem178b, Rps3a3, Nt5dc2, Nfib, Lrrc4, Susd4, Cnih2, Hdx, Cwc22rt6, Rtn1, Asic2, Vash2, Csmd2, Slc24a2, Kif7, Syt1, Ankrd34b, Gfra1, Gm5909, Tmem151b, Slc7a3, Dact2, Spag9, Adnp, Tagln3,
Mapk4, Dhrs13, Grid2, Brms1l, Onecut2, Brinp2, Rph3a, Cacna1b, Slc45a1, Marcksl1, Fndc4, Hipk3, Atcay, Brsk1, Gjd2, Cyp2t4, Armcx2, Gm7340, Orc2, Jmjd7, Cdh22, Galnt10, Marcks, Drosha, Doc2b
